Organism: Homo sapiens
Source: Enrichr library LINCS L1000 Chem Pert
Set type: genes differentially expressed after treatment with a drug or compound
Resource: https://clue.io/

Up-regulated or higher (22):
ABCA1, AMZ2, APOD, APOE, ARL4A, ASGR2, ASXL2, CDC40, DDB2, DGCR6L, ELAVL2, ENC1, GNL3L, GORASP2, GREM1, GYS1, NPM1, NR1H2, PTK2B, RETSAT, STXBP1, UBQLN2

Down-regulated or lower (13):
LDAH, ENOPH1, C2CD2, ASB1, DDR1, ZNHIT2, BCL7A, C2, DAXX, ALG12, ZNF783, BZW1, ARHGAP25

Set: CPC014 A375 6H-st4062971-10.0
